Set: BRD-K12079898_-666_MCF7_24.0_h_10.0_um
Species: Homo sapiens
Database: Harmonizome dataset LINCS L1000 CMAP Signatures of Differentially Expressed Genes for Small Molecules
Set type: small molecule perturbation
Association: gene-small molecule associations by differential expression of gene following small molecule perturbation
Measurement: gene expression by L1000 assay

Increased expression (33):
- 1060P11.3
- ADM (adrenomedullin)
- AKR1C1 (aldo-keto reductase family 1 member C1)
- ANPEP (alanyl aminopeptidase, membrane)
- CD55 (CD55 molecule (Cromer blood group))
- CPA3 (carboxypeptidase A3)
- CRISP3 (cysteine rich secretory protein 3)
- DDX3Y (DEAD-box helicase 3 Y-linked)
- ELANE (elastase, neutrophil expressed)
- GREM1 (gremlin 1, DAN family BMP antagonist)
- H2BC8 (H2B clustered histone 8)
- HMOX1 (heme oxygenase 1)
- HOMER3 (homer scaffold protein 3)
- HP (haptoglobin)
- IL1R2 (interleukin 1 receptor type 2)
- KDM5D (lysine demethylase 5D)
- LBH (LBH regulator of Wnt signaling pathway)
- MAGEA3 (MAGE family member A3)
- MAGEA6 (MAGE family member A6)
- MS4A3 (membrane spanning 4-domains A3)
- PRTN3 (proteinase 3)
- RAP1GAP (RAP1 GTPase activating protein)
- RPS4Y1 (ribosomal protein S4 Y-linked 1)
- RPS6KA2 (ribosomal protein S6 kinase A2)
- S100A8 (S100 calcium binding protein A8)
- S100P (S100 calcium binding protein P)
- SERPINA1 (serpin family A member 1)
- SPON2 (spondin 2)
- SRGN (serglycin)
- TRIB2 (tribbles pseudokinase 2)
- TSKU (tsukushi, small leucine rich proteoglycan)
- TXNRD1 (thioredoxin reductase 1)
- WNT5A (Wnt family member 5A)

Decreased expression (39):
- AGR2 (anterior gradient 2, protein disulphide isomerase family member)
- AP2B1 (adaptor related protein complex 2 subunit beta 1)
- APOD (apolipoprotein D)
- AREG (amphiregulin)
- ARMCX2 (armadillo repeat containing X-linked 2)
- ATP1B1 (ATPase Na+/K+ transporting subunit beta 1)
- CD81 (CD81 molecule)
- CHMP4A (charged multivesicular body protein 4A)
- CIRBP (cold inducible RNA binding protein)
- CXCL12 (C-X-C motif chemokine ligand 12)
- DLD (dihydrolipoamide dehydrogenase)
- EFEMP1 (EGF-like fibulin extracellular matrix protein 1)
- ERBB3 (erb-b2 receptor tyrosine kinase 3)
- ESR1 (estrogen receptor 1)
- ETS2 (ETS proto-oncogene 2, transcription factor)
- GPX3 (glutathione peroxidase 3)
- HNMT (histamine N-methyltransferase)
- IGL (immunoglobulin lambda locus)
- ILK (integrin linked kinase)
- KRT14 (keratin 14)
- LAGE3 (L antigen family member 3)
- LGALS3BP (galectin 3 binding protein)
- MCAM (melanoma cell adhesion molecule)
- MET (MET proto-oncogene, receptor tyrosine kinase)
- MRPL19 (mitochondrial ribosomal protein L19)
- NFIB (nuclear factor I B)
- PALLD (palladin, cytoskeletal associated protein)
- PIK3R1 (phosphoinositide-3-kinase regulatory subunit 1)
- POLR2L (RNA polymerase II, I and III subunit L)
- PRSS23 (serine protease 23)
- RARRES2 (retinoic acid receptor responder 2)
- RETREG1 (reticulophagy regulator 1)
- SCUBE2 (signal peptide, CUB domain and EGF like domain containing 2)
- TBC1D9 (TBC1 domain family member 9)
- TCEA2 (transcription elongation factor A2)
- TFF1 (trefoil factor 1)
- TFPI2 (tissue factor pathway inhibitor 2)
- TOP2A (DNA topoisomerase II alpha)
- TSPAN13 (tetraspanin 13)
